Organism: Homo sapiens
Source: Enrichr library Sciplex Drug Perturbation Signatures 2025
Set type: genes differentially expressed after treatment with a drug or compound
Resource: https://jaspar.elixir.no/

Up-regulated or higher (500):
ABCA8 ABCC4 ABHD3 ABI1 ACER3 ACSM3 ACTR3B ACTR3C ACVR1 ADAM10 ADAMTSL4 ADGRE2 ADNP AGAP1 AK1 AKAP9 ALDH1A1 ALDH1A2 ALG8 AMBRA1 ANKLE2 ANKRD17 ANKS1A ANO10 ANXA4
AOPEP ARFGEF1 ARHGAP18 ARHGEF3 ARID1A ARID3A ARID4B ARPC3 ARPC5L ASCC3 ASH2L ATP13A2 ATP2B1 ATXN2 AURKAIP1 B3GALNT2 BAZ2B BCL2L1 BCLAF1 BICD1 BIRC6 BLTP2 BLVRB BMPR2 BRCA1
BRCA2 BSDC1 BSG CABIN1 CADM2 CALN1 CALU CAMTA1 CAND1 CAPRIN1 CAPZA2 CCAR1 CCNY CCT6A CCT8 CD53 CD58 CD81 CDK6 CENPP CEP152 CEP350 CEP95 CFAP161 CFAP70
CFDP1 CHD4 CHPT1 CHRNA5 CHURC1 CLINT1 CLYBL CMC1 CNKSR3 COG5 COMMD10 COP1 COPE COX6B1 CSTPP1 CTSD CUL1 CYP20A1 CYTH1 DCBLD2 DDX23 DEK DGCR2 DGLUCY DHCR24
DHCR7 DIP2B DMWD DMXL1 DOCK2 DOCK8 DPP8 DSCAM DYNLT1 EEF2 EGR1 EHBP1 EIF3G EIF3J ELL2 ELOVL6 EMC7 EMP3 ENPP3 ENSA EPC2 ERBIN ERC1 ERGIC3 ERI3
ERO1A ESR1 ESRRB EXOC6 EZH2 FAM117A FANCI FANCM FASTKD1 FASTKD4 FBXL13 FBXO11 FBXO42 FDPS FLNA FLT1 FLVCR1 FNDC3B FOXN2 FOXRED1 FSCN1 GABPB1 GABRG3 GALNT2 GATAD2A
GDNF GFPT1 GIGYF2 GLB1 GLCCI1 GLMN GLYR1 GMPR GNA11 GNB1 GNGT1 GPBP1L1 GPR137 GSPT1 GTF2F1 GTSF1 HADHA HADHB HBG1 HBG2 HELLS HIP1 HIPK2 HLCS HMGCS1
HNRNPAB HNRNPC HNRNPH1 HOMER2 HSP90B1 HSPG2 HYOU1 IARS1 IL12RB2 IL6ST IMMP2L ISG20L2 ITCH ITGA2B ITGA5 ITSN2 IWS1 JPT1 KANSL3 KAT6A KCMF1 KCNK1 KHSRP KIF15 KIF2A
KIF5B KMT2A KMT2D LAMP1 LARP1 LARP4 LARP4B LASP1 LDHA LDLR LEPROT LETM1 LIMS1 LOC112694756 LRIG2 LRRC8B LRRFIP2 LTAP1 LYRM4 MACO1 MACROH2A1 MAP2K5 MAP3K5 MAP4 MAP4K3
MAPK1IP1L MAPKAP1 MAPKBP1 MARCHF3 MASTL MBNL2 MCM4 MDM4 MEF2A MELK MIA3 MICU1 MIER1 MORC2 MORF4L1 MRPS18B MSH3 MTHFD1 MTMR1 MTMR12 MTMR2 MUSK MYBL2 MYH10 MYO18B
NAA25 NAMPT NBAS NBPF12 NCOA1 NCOA2 NCOA6 NDUFS1 NF1 NF2 NFAT5 NIBAN1 NOLC1 NPEPPS NPLOC4 NR6A1 NRDC NRIP1 NSD2 NSD3 NUB1 NUBPL NUDT4 NUP214 NUP88
NUP93 OGG1 OLA1 OPA3 OS9 OSBPL9 OXCT1 OXSR1 P4HA1 PABPC4 PAICS PARD6B PCBD2 PCCB PCGF3 PDPR PFKP PGK1 PHF12 PHF20 PIK3CB PITPNM2 PLCD1 PLD3 PLEKHA5
PLEKHM2 PLSCR1 PLXNA3 POLE PPA1 PPHLN1 PPIL4 PPM1B PPM1F PPP1CC PPP1R9B PPP2R5E PPTC7 PRDM4 PRKCB PRKDC PRPF38A PSMB7 PSMD2 PSMD5 PTEN PTH2R PTPN4 QKI QSER1
RAB31 RAB40C RAB5A RAB8B RABEP1 RAD21 RAD9A RAI14 RAP1A RAP1B RAPGEF1 RBFOX2 RBM10 RBM28 RBM4 REEP3 RELCH RELN RFX7 RNF138 RNF214 RNF34 RORA RPAP2 RPL10A
RPL11 RPL27A RPL32 RPL37 RPL5 RPLP1 RPS14 RPS18 RPS21 RPS23 RPS3 RPS6KA3 RPS8 RPTOR RSL1D1 RSRP1 RTN4 RUNX1 SAMD8 SARS2 SBNO1 SCD SCMH1 SDCBP SDHB
SECISBP2L SEL1L SEPTIN6 SEPTIN9 SERGEF SET SF3A2 SGMS1 SH3GL1 SIN3A SKIC3 SLA2 SLC1A5 SLC25A2 SLC25A37 SLC30A5 SLC37A3 SLC38A1 SLC38A5 SLC39A7 SLC7A11 SLC7A5 SMARCC1 SMCHD1 SMURF1
SNAP29 SORCS1 SPAG9 SPG7 SPIDR SPRED1 SPTAN1 SPTLC2 SQLE SQSTM1 SRPK2 SRSF4 SSBP1 SSBP3 SSBP4 SSX2IP STAM2 STEAP1B STK24 STRN4 STT3B STX12 SUGP2 SUPV3L1 SYNRG
TAF1 TAF15 TAF2 TANC2 TAOK3 TBL1X TEAD1 TEAD4 TFPI TFR2 TFRC THOC2 THRAP3 THUMPD3 TIMM17A TLK1 TMEM131 TMEM131L TMEM135 TMEM161A TOMM20 TOP1 TOP2B TOPBP1 TOR1AIP2
TOX4 TPMT TPR TRAPPC9 TRIM28 TUBA1B TUBB6 TXNDC16 TXNIP U2SURP UBC UBE2O UBE2V2 UBE4B UBR5 UBXN7 UBXN8 UIMC1 UNK UPF2 USP14 USP33 USP49 VCL VGLL4
VIM WAC WASF2 WDHD1 WDR36 WRN XKR3 ZBTB20 ZBTB40 ZBTB43 ZC3H13 ZC3H18 ZDHHC3 ZFC3H1 ZKSCAN1 ZMYM4 ZNF124 ZNF367 ZNF43 ZNF586 ZNF791 ZNF800 ZRANB3 ZYG11A ZZZ3

Down-regulated or lower (500):
PHACTR4, STT3A, FUS, PHTF2, ANAPC5, PTPN2, MTF2, ASH1L, CCDC88A, ZNF292, PTBP2, SOX6, SLC25A43, ANKMY2, SMC4, ST6GAL1, FAM216A, UBR3, PRKCI, RCOR3, PPM1G, GALNT5, IGF2BP1, GOLPH3, STXBP5,
RSBN1L, PTGES2, SS18, ST3GAL3, VDAC2, VPS13B, VIRMA, YY1AP1, MRPL20, NFE2L2, TMEM181, PARPBP, TRRAP, LONP1, ANK1, TMEM165, ADGRE5, KAZN, ATF7IP2, PLIN4, FKBP3, RNF115, GNAS, SETD2, PDS5A,
PKD1, NETO2, XPC, WASL, IGF2BP3, GTF3C2, RPL36A, HBS1L, SIPA1L1, GSK3B, RANBP9, TRPM4, CTNND1, LRCH3, PSME4, LUZP1, WWOX, MIB1, ACBD3, NCAM2, RIOK1, NARS1, CD63, MED13, USP32,
METTL15, YY1, APOO, CLIP1, MINDY2, ZFYVE9, DYNC1LI2, MSN, CCND3, FAF1, ZYG11B, EIF2B3, MYO3B, DIAPH1, CPED1, GYS1, ZFAND3, KIAA0319L, DHX15, MMS22L, PRKD2, TAF8, SMG1, MRPS31, RPS6KC1,
SFPQ, TBC1D12, ZNF480, NIPBL, AUH, NPRL3, KATNAL1, KLHDC10, RPL39, DMD, DCTN4, UBE3A, PPIB, FKBP5, GOLGA2, PCED1B, TNIK, TRIM37, RPS6KB1, RPN2, EIF3B, BTRC, CSNK1A1, YWHAB, EIF2AK2,
TAC4, GGA3, AGPAT4, GOLGB1, ARL15, INO80, EPS15, ZFPM2, SUMF2, RAB11FIP1, XPO5, SMARCA5, BACH2, ARHGAP24, NOP58, EXOC4, TRIM33, GPS2, NEDD4, IFT25, MYL6, LRP12, ZNF638, RAD51B, AQR,
ESF1, STAT3, ADCY7, DNMT1, ANLN, PTK2, GART, RPRD1B, SLC38A10, MED27, ARID1B, MYO9B, CDC27, MSI2, DHX36, EYA3, DNHD1, ZNF146, BDP1, SPC25, HIVEP1, PEX14, ADGRV1, UBAP2L, TRAPPC8,
GAN, TMEM41B, HERC4, SF3A3, SLC31A1, CMSS1, STAU1, ATP6V0A1, ZNF106, TAGLN2, BMP2K, LAMTOR1, KMT2E, AFF1, KHDRBS1, MSMO1, ELF2, STRN3, RMDN1, USP54, LCLAT1, ABCA7, BAZ2A, WDR20, UBB,
AP3D1, PRKAA1, ZDHHC5, SERPINA2, TBC1D14, BCL2L13, CNST, TP53, RNF217, RSL24D1, ATP6V0A2, NCAPG2, MYO1D, SEC24D, RCC2, UBXN4, MAPKAPK2, GPAA1, CUX1, BRF1, PPP4R3A, SEC11A, SLC33A1, GOT2, GNPDA1,
ARIH1, RPL23A, XRCC6, ZC3HAV1, OGDH, CDCA2, EIF2S3, KIF16B, PPM1H, SPIRE1, ANTXR2, PKM, RNF213, SLC35D2, CHCHD3, UBE2D3, PCDH9, KIF13A, CTCF, CHD9, RPL34, PIK3C2A, MCM3AP, DENND1A, SELENOF,
TASOR2, CTNNA1, JARID2, CEP85L, RRM1, GRB2, PDS5B, ERCC8, TGFB1, GAPVD1, GATAD2B, SFXN1, LARS2, SMARCA4, CTDSPL2, SETD5, SMYD3, CREBBP, ULK4, PTPN7, MAP4K5, OSBPL3, TXLNG, NOL11, BST2,
N4BP2, IMMP1L, SON, SEC22A, RALY, AHI1, PTPRA, TFDP2, ABCB7, KDM5A, BICRAL, KRT8, SNX3, AGFG1, CORO2A, CSE1L, MED12, STAT5B, ELOF1, AKT2, ATP5F1B, ABCF2, TULP3, TFCP2, ZFP36L2,
CARS1, WIPF2, NMT1, ADAM17, RBM6, BRAF, UBA6, ANKRD28, FBXL5, ACTR3, ITFG1, SNX9, TNPO3, CCNA2, MED13L, LIN28B, EVL, LIN9, LYN, PLEC, KANSL1, CCP110, EIF4E, LDAH, ARHGAP11B,
HECTD1, HDAC8, MACF1, UCHL5, INSIG1, SLC2A3, FRYL, ACSL4, SEMA4B, PSPC1, PHLPP1, ZDHHC20, MTIF2, UBE2H, DNAJB6, RANBP10, PHKB, CEPT1, PIP4K2A, ENO1, DLGAP3, ERI1, RTN3, ELAPOR2, ARID5B,
RSRC1, VDAC3, MRTO4, ZSCAN5A, RAP1GDS1, SIK2, NCAPD2, SCAF8, FAM133B, SLC19A1, NT5C3A, DHX9, CTBP2, KNL1, CDC25C, L2HGDH, CACUL1, DNAJC1, DHX29, CDKAL1, HECTD4, SLC6A8, VAPA, PRAME, PNPT1,
ANAPC10, PDE3B, MRPL3, CBX5, ATG5, ZNF326, E2F3, CNOT4, QTMAN, TMEM87A, AP3B1, ECPAS, ACO2, BNIP3L, TTC3, NMU, EIF5B, MLXIP, PSEN1, CKB, PIAS2, DLGAP4, LRRFIP1, USP34, REV3L,
PICALM, GPC5, XRN1, SMC1A, RBM15, AIG1, DLG1, GON4L, IP6K2, PI4KA, KLHL23, MICAL3, RREB1, PFDN1, HPCAL1, CMTM4, PRNP, SYNGAP1, MRPL16, CMBL, SZRD1, RMND1, MEF2C, LRRC61, SLC7A6,
RHOH, FAM13B, CHST11, UNC13D, UBE3D, KPNA6, RPL29, DNM2, ELOVL5, CCDC92, KIAA1328, ESCO1, DNTTIP2, KPNA3, DDOST, RAB2A, PDCD6, GNAQ, TECPR2, MTOR, RCC1L, ATAD2B, KCNQ5, HSPA5, TUBB,
RNPS1, STAU2, PPIL2, CCNF, TACC3, RAD23A, PLOD1, XRCC4, ASPM, MCM8, ENOSF1, ATL2, PKN2, ZC3H7B, SLIRP, TTC28, KIDINS220, DCAF6, HP1BP3, EEF2K, PUS7, CFLAR, CSPP1, TRIM14, FHIT,
EPB41, COPA, STIM2, VWA8, CNOT10, AXIN1, SNRNP70, RAPGEF2, HERC1, KDM5B, ZNHIT6, CCDC57, YARS1, LYPLA1, ZMYND8, LSG1, SRGAP2, GNG5, KMT2C, RBL2, LIMD1, CRKL, GMPS, NUP155, IGF2BP2

Set: K562 ENTACAPONE 1ΜM 24H
